Gene set: CPC006 MCF7 6H-BRD-K92317137-10.0
Species: Homo sapiens
Database: Enrichr library LINCS L1000 Chem Pert
Set type: genes differentially expressed after treatment with a drug or compound
Resource: https://clue.io/

Up-regulated or higher (107):
- ATXN1 (ataxin 1)
- AASS (aminoadipate-semialdehyde synthase)
- RITA1 (RBPJ interacting and tubulin associated 1)
- ATRX (ATRX chromatin remodeler)
- GFAP (glial fibrillary acidic protein)
- ARID1A (AT-rich interaction domain 1A)
- ASGR2 (asialoglycoprotein receptor 2)
- APOC4 (apolipoprotein C4)
- REEP5 (receptor accessory protein 5)
- PRAF2 (PRA1 domain family member 2)
- C6orf62 (chromosome 6 open reading frame 62)
- ABCA5 (ATP binding cassette subfamily A member 5)
- BCLAF1 (BCL2 associated transcription factor 1)
- G3BP2 (G3BP stress granule assembly factor 2)
- ASMTL (acetylserotonin O-methyltransferase like)
- CHMP1B (charged multivesicular body protein 1B)
- AURKA (aurora kinase A)
- BSPRY (B-box and SPRY domain containing)
- BRCA2 (BRCA2 DNA repair associated)
- HNRNPAB (heterogeneous nuclear ribonucleoprotein A/B)
- OR10H2 (olfactory receptor family 10 subfamily H member 2)
- DHRS12 (dehydrogenase/reductase 12)
- IKBKB (inhibitor of nuclear factor kappa B kinase subunit beta)
- EDEM3 (ER degradation enhancing alpha-mannosidase like protein 3)
- NOTCH1 (notch receptor 1)
- FAM153A (family with sequence similarity 153 member A)
- ASRGL1 (asparaginase and isoaspartyl peptidase 1)
- TAF4 (TATA-box binding protein associated factor 4)
- EPHA3 (EPH receptor A3)
- GTF3C2 (general transcription factor IIIC subunit 2)
- JPT2 (Jupiter microtubule associated homolog 2)
- CNPY2 (canopy FGF signaling regulator 2)
- NOP16 (NOP16 nucleolar protein)
- ADO (2-aminoethanethiol dioxygenase)
- ACSBG1 (acyl-CoA synthetase bubblegum family member 1)
- SIRT3 (sirtuin 3)
- ZC3H7B (zinc finger CCCH-type containing 7B)
- ARL6IP1 (ARL6 interacting reticulophagy regulator 1)
- CACNG5 (calcium voltage-gated channel auxiliary subunit gamma 5)
- KIRREL1 (kirre like nephrin family adhesion molecule 1)
- NALF1 (NALCN channel auxiliary factor 1)
- CD44 (CD44 molecule (IN blood group))
- HMGA2 (high mobility group AT-hook 2)
- ATP6V0E2 (ATPase H+ transporting V0 subunit e2)
- GRN (granulin precursor)
- AKAP9 (A-kinase anchoring protein 9)
- AKR1B1 (aldo-keto reductase family 1 member B)
- DBH (dopamine beta-hydroxylase)
- ADH5 (alcohol dehydrogenase 5 (class III), chi polypeptide)
- CCR9 (C-C motif chemokine receptor 9)
- KNL1 (kinetochore scaffold 1)
- CYTH1 (cytohesin 1)
- ARHGAP35 (Rho GTPase activating protein 35)
- ATP2C1 (ATPase secretory pathway Ca2+ transporting 1)
- PKP3 (plakophilin 3)
- AQP1 (aquaporin 1 (Colton blood group))
- LILRA6 (leukocyte immunoglobulin like receptor A6)
- BBX (BBX high mobility group box domain containing)
- HCG4B (HLA complex group 4B)
- HNF4G (hepatocyte nuclear factor 4 gamma)
- IKBKE (inhibitor of nuclear factor kappa B kinase subunit epsilon)
- MTHFD2 (methylenetetrahydrofolate dehydrogenase (NADP+ dependent) 2, methenyltetrahydrofolate cyclohydrolase)
- CTSS (cathepsin S)
- REX1BD (required for excision 1-B domain containing)
- NVL (nuclear VCP like)
- SH3BP5 (SH3 domain binding protein 5)
- GABRB3 (gamma-aminobutyric acid type A receptor subunit beta3)
- STIMATE (STIM activating enhancer)
- CRTC3 (CREB regulated transcription coactivator 3)
- AMIGO2 (adhesion molecule with Ig like domain 2)
- CHD8 (chromodomain helicase DNA binding protein 8)
- GLP2R (glucagon like peptide 2 receptor)
- PTK2B (protein tyrosine kinase 2 beta)
- BOP1 (BOP1 ribosomal biogenesis factor)
- BAIAP2 (BAR/IMD domain containing adaptor protein 2)
- BBLN (bublin coiled coil protein)
- CAPN10 (calpain 10)
- BHMT (betaine--homocysteine S-methyltransferase)
- CFH (complement factor H)
- GTF2E2 (general transcription factor IIE subunit 2)
- KAT7 (lysine acetyltransferase 7)
- LAP3 (leucine aminopeptidase 3)
- CRY2 (cryptochrome circadian regulator 2)
- HSP90B1 (heat shock protein 90 beta family member 1)
- CCL25 (C-C motif chemokine ligand 25)
- UTP14A (UTP14A small subunit processome component)
- IGHM (immunoglobulin heavy constant mu)
- PRY (PTPN13 like Y-linked)
- ZNF586 (zinc finger protein 586)
- ELAVL1 (ELAV like RNA binding protein 1)
- FCGR2C (Fc gamma receptor IIc (gene/pseudogene))
- NPRL2 (NPR2 like, GATOR1 complex subunit)
- GOLGA2 (golgin A2)
- PPAN (peter pan homolog)
- SYNGR3 (synaptogyrin 3)
- CACNG4 (calcium voltage-gated channel auxiliary subunit gamma 4)
- C5 (complement C5)
- HOMER2 (homer scaffold protein 2)
- GYG2 (glycogenin 2)
- FAM149B1 (family with sequence similarity 149 member B1)
- FAIM (Fas apoptotic inhibitory molecule)
- DICER1 (dicer 1, ribonuclease III)
- AKAP8L (A-kinase anchoring protein 8 like)
- ATP11A (ATPase phospholipid transporting 11A)
- HSPH1 (heat shock protein family H (Hsp110) member 1)
- CNTN1 (contactin 1)
- CLDN7 (claudin 7)

Down-regulated or lower (45):
- ACAT1 (acetyl-CoA acetyltransferase 1)
- ADRA1A (adrenoceptor alpha 1A)
- AFM (afamin)
- ALDOC (aldolase, fructose-bisphosphate C)
- ARID5B (AT-rich interaction domain 5B)
- ASF1A (anti-silencing function 1A histone chaperone)
- ATP2A3 (ATPase sarcoplasmic/endoplasmic reticulum Ca2+ transporting 3)
- ATP8B4 (ATPase phospholipid transporting 8B4 (putative))
- ATP9A (ATPase phospholipid transporting 9A)
- BCL6 (BCL6 transcription repressor)
- BLTP2 (bridge-like lipid transfer protein family member 2)
- CASP3 (caspase 3)
- CCL22 (C-C motif chemokine ligand 22)
- CCT7 (chaperonin containing TCP1 subunit 7)
- CD3G (CD3 gamma subunit of T-cell receptor complex)
- CD4 (CD4 molecule)
- CLUL1 (clusterin like 1)
- CSGALNACT2 (chondroitin sulfate N-acetylgalactosaminyltransferase 2)
- CYP1A1 (cytochrome P450 family 1 subfamily A member 1)
- DAXX (death domain associated protein)
- DCPS (decapping enzyme, scavenger)
- DDB2 (damage specific DNA binding protein 2)
- DSP (desmoplakin)
- DYNLL1 (dynein light chain LC8-type 1)
- EFCAB14 (EF-hand calcium binding domain 14)
- ELK4 (ETS transcription factor ELK4)
- FKBP4 (FKBP prolyl isomerase 4)
- GNA12 (G protein subunit alpha 12)
- GNPAT (glyceronephosphate O-acyltransferase)
- HMMR (hyaluronan mediated motility receptor)
- HUNK (hormonally up-regulated Neu-associated kinase)
- HUS1 (HUS1 checkpoint clamp component)
- IL6 (interleukin 6)
- IL6ST (interleukin 6 cytokine family signal transducer)
- IPO13 (importin 13)
- ITGA2B (integrin subunit alpha 2b)
- ITPK1 (inositol-tetrakisphosphate 1-kinase)
- JMJD6 (jumonji domain containing 6, arginine demethylase and lysine hydroxylase)
- LIPA (lipase A, lysosomal acid type)
- LPGAT1 (lysophosphatidylglycerol acyltransferase 1)
- PPFIBP2 (PPFIB scaffold protein 2)
- PPIA (peptidylprolyl isomerase A)
- PREPL (prolyl endopeptidase like)
- SLF2 (SMC5/6 complex localization factor 2)
- SPAG7 (sperm associated antigen 7)
